Gene set: BRD-K02113016_olaparib_PC3_24_h_0.04_um
Species: Homo sapiens
Database: Harmonizome dataset LINCS L1000 CMAP Signatures of Differentially Expressed Genes for Small Molecules
Set type: small molecule perturbation
Association: gene-small molecule associations by differential expression of gene following small molecule perturbation
Measurement: gene expression by L1000 assay

Increased expression (123):
- 1060P11.3
- ABAT (4-aminobutyrate aminotransferase)
- ACTG2 (actin gamma 2, smooth muscle)
- ADAM19 (ADAM metallopeptidase domain 19)
- AKAP12 (A-kinase anchoring protein 12)
- AKR1B1 (aldo-keto reductase family 1 member B)
- AKR1B10 (aldo-keto reductase family 1 member B10)
- AKR1C1 (aldo-keto reductase family 1 member C1)
- AKR1C2 (aldo-keto reductase family 1 member C2)
- AKR1C3 (aldo-keto reductase family 1 member C3)
- ALDH1A1 (aldehyde dehydrogenase 1 family member A1)
- ALDH3A1 (aldehyde dehydrogenase 3 family member A1)
- ANPEP (alanyl aminopeptidase, membrane)
- AQP3 (aquaporin 3 (Gill blood group))
- ASS1 (argininosuccinate synthase 1)
- BASP1 (brain abundant membrane attached signal protein 1)
- C3 (complement C3)
- C7 (complement C7)
- CALD1 (caldesmon 1)
- CAVIN2 (caveolae associated protein 2)
- CDC42EP3 (CDC42 effector protein 3)
- CDKN1C (cyclin dependent kinase inhibitor 1C)
- CHAC1 (ChaC glutathione specific gamma-glutamylcyclotransferase 1)
- CITED2 (Cbp/p300 interacting transactivator with ED-rich tail 2)
- CLCA4 (chloride channel accessory 4)
- CLIP3 (CAP-Gly domain containing linker protein 3)
- COBL (cordon-bleu WH2 repeat protein)
- COG7 (component of oligomeric golgi complex 7)
- COL9A3 (collagen type IX alpha 3 chain)
- COLEC12 (collectin subfamily member 12)
- CRYAB (crystallin alpha B)
- CSTA (cystatin A)
- DBN1 (drebrin 1)
- DUSP1 (dual specificity phosphatase 1)
- DUSP2 (dual specificity phosphatase 2)
- EFS (embryonal Fyn-associated substrate)
- EGR1 (early growth response 1)
- EHD3 (EH domain containing 3)
- ENPP2 (ectonucleotide pyrophosphatase/phosphodiesterase 2)
- ETS1 (ETS proto-oncogene 1, transcription factor)
- FGFR3 (fibroblast growth factor receptor 3)
- FGL2 (fibrinogen like 2)
- FHL1 (four and a half LIM domains 1)
- FLRT2 (fibronectin leucine rich transmembrane protein 2)
- FRY (FRY microtubule binding protein)
- FXYD1 (FXYD domain containing ion transport regulator 1)
- GABRP (gamma-aminobutyric acid type A receptor subunit pi)
- GPATCH8 (G-patch domain containing 8)
- GPC3 (glypican 3)
- GSTA1 (glutathione S-transferase alpha 1)
- GYPC (glycophorin C (Gerbich blood group))
- HLA-DRA (major histocompatibility complex, class II, DR alpha)
- IGF1R (insulin like growth factor 1 receptor)
- IGF2BP3 (insulin like growth factor 2 mRNA binding protein 3)
- IGFBP2 (insulin like growth factor binding protein 2)
- IGHM (immunoglobulin heavy constant mu)
- IL6 (interleukin 6)
- IRF4 (interferon regulatory factor 4)
- IRS2 (insulin receptor substrate 2)
- ITIH5 (inter-alpha-trypsin inhibitor heavy chain 5)
- KIF5C (kinesin family member 5C)
- KRT15 (keratin 15)
- KYNU (kynureninase)
- LOC100505650
- LYN (LYN proto-oncogene, Src family tyrosine kinase)
- MAFF (MAF bZIP transcription factor F)
- MARCKS (myristoylated alanine rich protein kinase C substrate)
- MBNL2 (muscleblind like splicing regulator 2)
- MDFIC (MyoD family inhibitor domain containing)
- MFAP5 (microfibril associated protein 5)
- MYH11 (myosin heavy chain 11)
- NAV3 (neuron navigator 3)
- NDNF (neuron derived neurotrophic factor)
- NFIL3 (nuclear factor, interleukin 3 regulated)
- NID2 (nidogen 2)
- NUAK1 (NUAK family kinase 1)
- OGN (osteoglycin)
- P3H2 (prolyl 3-hydroxylase 2)
- PDE4B (phosphodiesterase 4B)
- PDGFD (platelet derived growth factor D)
- PEG10 (paternally expressed 10)
- PLPP1 (phospholipid phosphatase 1)
- PLSCR4 (phospholipid scramblase 4)
- PON3 (paraoxonase 3)
- POSTN (periostin)
- PPFIBP1 (PPFIB scaffold protein 1)
- PRELP (proline and arginine rich end leucine rich repeat protein)
- PRR7 (proline rich 7, synaptic)
- PTCH1 (patched 1)
- PTN (pleiotrophin)
- PTPRD (protein tyrosine phosphatase receptor type D)
- RASSF2 (Ras association domain family member 2)
- RBKS (ribokinase)
- RGS10 (regulator of G protein signaling 10)
- RGS2 (regulator of G protein signaling 2)
- ROBO1 (roundabout guidance receptor 1)
- RPS4Y1 (ribosomal protein S4 Y-linked 1)
- RRAS2 (RAS related 2)
- S100A2 (S100 calcium binding protein A2)
- SASH1 (SAM and SH3 domain containing 1)
- SEMA3B (semaphorin 3B)
- SERPINA1 (serpin family A member 1)
- SERPINE2 (serpin family E member 2)
- SFRP1 (secreted frizzled related protein 1)
- SGK1 (serum/glucocorticoid regulated kinase 1)
- SLC4A4 (solute carrier family 4 member 4)
- SYNE3 (spectrin repeat containing nuclear envelope family member 3)
- SYT1 (synaptotagmin 1)
- TARBP1 (tRNA guanosine 2 -O-methyltransferase TARBP1)
- TCF4 (transcription factor 4)
- TGFBR2 (transforming growth factor beta receptor 2)
- TGFBR3 (transforming growth factor beta receptor 3)
- TLE4 (TLE family member 4, transcriptional corepressor)
- TMEM243 (transmembrane protein 243)
- TMEM47 (transmembrane protein 47)
- TNFRSF11B (TNF receptor superfamily member 11b)
- TPPP3 (tubulin polymerization promoting protein family member 3)
- TRIB2 (tribbles pseudokinase 2)
- TSC22D3 (TSC22 domain family member 3)
- TSPAN7 (tetraspanin 7)
- UGT2B28 (UDP glucuronosyltransferase family 2 member B28)
- WEE1 (WEE1 G2 checkpoint kinase)
- WFDC2 (WAP four-disulfide core domain 2)

Decreased expression (52):
WASHC5, CHIC2, TCIM, TSC22D1, MICAL2, LPL, SMYD3, KRT1, FST, SLC5A6, PHKA1, SOX9, GLO1, PLAUR, CD163, IFIH1, INHBA, DACH1, YTHDF1, SLC30A1, HPCAL1, MTSS1, ITGB2, PLAU, HSPD1,
ARL8B, NUP62, ITGB1BP1, ANO1, SQLE, ATF3, ITGAV, GEM, HEXB, PGK1, DSP, LCP1, XIST, IFI44L, ATP6V1G1, SKP1, PLIN2, CHI3L1, FAR2, SHB, PTTG1IP, CD47, TKTL1, ACTN1, ASPN,
VTCN1, TACC1
